# Diammonium Glycyrrhizinate_NCI-H661

Organism: Homo sapiens
Source: Harmonizome dataset Tahoe Therapeutics Tahoe 100M Perturbation Atlas
Set type: drug perturbation
Association: gene-drug perturbation associations by differential expression of gene following drug perturbation
Measurement: gene expression by RNA-seq

Diammonium Glycyrrhizinate perturbation in NCI-H661 cell line (Tahoe Therapeutics)

Increased expression (100):
HSP90AB1, EEF2, RPS12, RPL23, HSPA5, RPL3, HSP90B1, LAMC1, YBX1, RPS19, HNRNPU, AHNAK, RACK1, DST, SNAPC1, HSPD1, PGK1, FOXG1, SET, YWHAE, GPBP1, CALR, HSP90AA1, PEG10, DDIT4,
MACF1, CSDE1, ANK2, TFRC, NPM1, GARS1, RPS3, EEF1G, RPL11, SUPT5H, HNRNPH1, PDIA6, APLP2, CCN2, SPTBN1, MYH9, PTPN12, SDHA, GNPDA1, NFIA, WNK1, ZSWIM6, RPL21, RPL7, MRPS30,
ENAH, VMP1, FAT1, PCBP2, TSC22D2, EEF1A1, CCT6A, HNRNPDL, RPL12, MATR3, HSPA4, PCM1, KPNA2, CTBP2, HDAC9, HYOU1, RPL37, HIVEP2, EIF4G1, NUP58, APP, LHFPL6, HNRNPH3, EIF3A, LDHA,
SMC1A, PPP3CA, WDR43, TPM3, NHSL1, SRRM2, EIF4G2, RPS27, KMT2C, RPL18, ARID1B, GSPT1, HIF1A, OSBPL10, EIF4B, SMC3, UBE2K, ANKRD33B, NOP58, RPL30, LOC112694756, RBM25, SSRP1, PDCD5, FAM168B

Decreased expression (100):
CADM2, ERBB4, PCDH9, COL11A1, CDH10, IMMP2L, PCLO, CTNNA3, HCN1, ADGRV1, CDH6, VIM, CTNNA2, COL3A1, ADGRL2, SEMA3A, TPT1, RAD51B, PARD3B, GNB1, HMCN1, ROBO1, ZEB2, CSMD3, ZC3HAV1,
PLPP1, ACTG1, MPG, RBMS3, TTC28, GPC3, PDGFC, SEMA3D, HS3ST5, TMTC2, MEF2C, MYL12B, MED12L, EMP1, NRG1, TENM3, COL1A2, METAP2, SPAG9, DSCAM, PRELID2, ITGAV, SLIT2, MAML2, KCNQ5,
USP53, H1-0, KLHL5, UACA, USH2A, NCOR1, ARID2, DPYD, NEBL, FNDC3A, ADGRL3, NSMCE2, TRPS1, DENND4A, ANKRD12, BMPR1A, EPHA5, KCTD16, PLEKHG1, SMURF2, MTHFD1L, SLC38A2, DOCK5, GNAS, RSL1D1,
PRR16, NKTR, PHF20, ABCA1, PRKD1, ARPC2, BACH2, IFIH1, FNDC3B, CFDP1, GCNT2, RAPGEF2, RAB30, PPP2R3C, RASAL2, RAB10, ARHGAP24, RIMS2, FBXO11, FBXL2, SEMA3E, PLEKHB2, NF1, CAVIN1, TOX
